# Dabigatran

Organism: Homo sapiens
Source: Harmonizome dataset DeepCoverMOA Drug Mechanisms of Action
Set type: drug perturbation
Association: gene-small molecule associations by differential expression of gene following small molecule perturbation
Measurement: protein expression by mass spectrometry

An aromatic amide obtained by formal condensation of the carboxy group of 2-{[(4-carbamimidoylphenyl)amino]methyl}-1-methyl-1H-benzimidazole-5-carboxylic acid with the secondary amoino group of N-pyridin-2-yl-beta-alanine. The active metabolite of the prodrug dabigatran etexilate, it acts as an anticoagulant which is used for the prevention of stroke and systemic embolism. (Chemical Entities of Biological Interest Ontology, CHEBI_70752)

High expression (99):
HMGCR, ABHD2, HMGCS1, APOB, FDFT1, SQLE, TSPAN3, IDI1, ACSS2, MSMO1, SCD, CYP51A1, NDFIP1, DHCR7, MVK, FGFBP1, HSD17B7, ACAT2, TMEM59, UPP1, LSS, CD63, ERG28, SC5D, MVD,
LDLR, DHCR24, RNF145, LAPTM4A, NIBAN1, NDFIP2, SLC38A2, PTTG1IP, NEU1, FDPS, MCL1, LPIN1, FTH1, NCOA4, STARD4, ITM2C, HMOX1, TNFRSF1A, ABHD3, APOE, SLC7A11, FGFR4, PCK2, RBCK1, C4BPA,
NSDHL, GNE, SREBF2, RTN4R, NPC1, FADS1, GALNS, LRP8, NAV3, TM7SF2, SCARB1, ZNF92, RNF149, NIPSNAP3A, TMEM41B, ASNS, NBR1, MMAB, AXIN1, FASN, CST6, MPV17L2, IDH1, TMEM97, BLOC1S4,
PLPP2, IGF1R, BRK1, MPZL2, PRXL2A, B4GALT5, TTYH2, TNFRSF21, GPT2, CBLC, FGFR1, THSD4, PRSS8, INHBA, PLD3, SIGIRR, GDF15, ATP9A, PCYT2, ACLY, MCFD2, TM7SF3, CTSA, KCNN4

Low expression (100):
ABCA13, ADIPOR1, ANGPTL4, TTLL4, ALKBH1, RIPK4, TNFSF9, SMPD1, ODC1, NARF, CRLF1, KDM4B, GRHL1, CTDNEP1, KDM3A, GNB5, PIMREG, DSE, FOXM1, PPP2R5B, CPA4, ATP7B, LIX1L, NET1, NAAA,
DONSON, CCNB1, PLOD2, RASAL1, TYMS, SCN11A, DHDDS, AKR1C3, KCNK5, MARCKSL1, ABCF1, WDR90, TET2, ELL3, FAM171A2, E2F7, DUSP5, GPR161, MTERF1, GMIP, CCNB2, ZNF532, CRIP2, FOSL2, KIF18B,
CENPF, COQ4, TOP2A, FRS2, ANLN, UNC93B1, ALKBH5, SPDL1, PPT1, CDCA2, PCLAF, CACNB3, WDFY2, JUN, HECA, PRR5, METTL17, UBE2S, KIF20A, MEF2A, BTG3, AURKB, SLC27A3, LRR1, DZIP3,
KIF22, CLSPN, SNX24, NANP, NCAM1, ZNF101, ZNF180, CCDC88A, PTPRU, ATP13A2, TK1, CLN5, MARK2, KIF11, GTPBP8, NUS1, EPOP, CDK6, CDK5RAP1, RILPL2, HTD2, TPX2, CCDC170, FBXO33, KBTBD8

Link: https://pubchem.ncbi.nlm.nih.gov/compound/216210
